Organism: Homo sapiens
Source: CM4AI KOLF21J CRISPRi Gene Perturbation Atlas, Harmonizome

Up-regulated genes (195):
ACADM, ACE2, ACSL6, ACTL10, AIF1L, AKR7A3, ANKRD33, ARMCX4, ASB12, ATOH1, AZGP1, B3GNT8, BANF1, BLM, BMP5, BPIFC, BTBD18, BTG2, C10orf105, C19orf67, C3AR1, C5orf58, CCDC85B, CCNA1, CD274,
CD3D, CDKN1A, CDS1, CELA1, CELA3A, CELA3B, CFAP157, CFAP299, CHAT, CHIT1, CHL1, CHRDL2, CHRNA6, CLIC2, CLK3, CLRN1, CPN2, CXorf65, DDB2, DLL4, DQX1, DRAM1, DSPP, EBI3, EDAR,
EMC7, EPO, FAM167A, FAM240A, FAM3D, FGF6, FITM1, FKBP1C, FMR1NB, FOSB, FOXD2, FZD1, GATA2, GATA5, GBX2, GC, GCKR, GCM2, GDF10, GIMAP4, GPER1, GPT, GRPEL1, GSTA1, GTF2E2,
H2BC3, HAPLN2, HCN1, HEXIM2, HGSNAT, HNF4A, HOXA7, HRCT1, HSPE1, HTT, IGF2R, IL12RB1, INCA1, ITIH2, KCNT1, KRT15, LGALS14, LIPG, LPL, LRRN4CL, LYPD5, MAJIN, MAN2B2, MPP4, MRGPRX3,
MRPL24, MS4A12, MS4A15, MYADML2, MZB1, NANOGNB, NAPA, NAPSA, NAT16, NECTIN4, NELL1, NINJ1, NPDC1, OIT3, OPRM1, OR8G1, P2RY6, PAX3, PCDHAC2, PCDHGA12, PCP2, PGAM4, PKD2L1, PLPP4, PMS2,
POLR1G, POU2AF3, PPP1R3A, PPP1R3G, PRB1, PRICKLE4, PRRX1, PRSS37, PTGER3, QRFP, RBM24, RGL3, RHCG, RHOJ, RNASE1, RPA4, SAMD5, SCML4, SCUBE3, SERPINA5, SH2D1B, SHCBP1L, SLC17A6, SLC22A7, SLC28A2,
SLC39A5, SLC4A1, SLC4A9, SLC6A13, SLX1A, SNTN, SOST, SP100, SPAG8, SPAM1, SPNS2, SQOR, SRRM5, SS18L1, STAB1, STARD13, STARD6, STC1, STOML3, SYTL5, TACSTD2, TBKBP1, TCF7L2, TCHH, TICAM2,
TM4SF19, TMPPE, TNIP3, TOPAZ1, TRIM60, TRIM77, TRMT61B, TRPM8, TSR3, TSSK1B, UNC13C, UNCX, UPK1A, USP50, VWF, WDR93, ZMYND12, ZNF541, ZNF804A, ZNF835

Silenced gene: CCNI
